Organism: Homo sapiens
Source: Harmonizome dataset LINCS L1000 CMAP Chemical Perturbation Consensus Signatures
Set type: small molecule perturbation
Association: gene-small molecule associations by differential expression of gene following small molecule perturbation
Measurement: gene expression by L1000 assay

Increased expression (217):
TIMP1, KAT5, HDAC6, BCKDHA, SPDEF, TRAPPC6A, SPAG7, PTPRU, CD19, GOLIM4, FGGY, FUZ, HSD17B3, HLA-DOB, SCAF8, PTPN6, ZNF460, SELL, MAPK9, BCL7B, TRIM13, FTH1, RBM15B, ZNF274, GNL2,
UXT, SART1, CYTH2, FTSJ1, SLC9A8, POLR3C, GABBR2, CD38, GTF3C5, DPP3, SCN10A, C4BPA, C2, CYP2E1, SLPI, SSTR4, FOSB, C3, CD82, HOXB6, RPL3, ADH7, ITGB8, FIBP, SHANK2,
TBCB, MXD1, IL23A, NCOA3, NNMT, SPAG6, GPR107, MEGF9, SGK1, WFDC2, ADH1A, HMGCL, HOXB2, PCK2, MYO5A, ZPR1, RAB27A, EYA3, ANXA4, MLPH, ITIH3, SF3B2, LTBP2, STK17B, SERPINB10,
CA5B, IL21, CLU, DDX43, TEC, HTATIP2, UVRAG, HSPB3, CCL21, P2RX7, PEA15, COG4, HCFC1, SENP6, CELSR2, WDR13, NISCH, NSD1, DHX8, TNC, PLXNB1, LINC00623, PAX8, PAX5, CPSF4,
MIS18BP1, GNA15, FMO3, CSNK2A2, DHX38, NUPR1, HOXB5, CCNO, SLC39A6, KALRN, GABPB1, NT5E, PYGB, AKR1C4, SMARCA4, TFPI, MMP10, DCPS, TP53BP2, PSMB4, TFR2, POU2AF1, MPPED1, CDK14, CAMSAP1,
SP140, HUWE1, PEF1, MYCBP2, RPS8, CCL19, DLGAP5, KHDRBS1, PSMD4, PLA1A, VCP, TMPRSS4, ADIRF, SQSTM1, LTBP1, ADAM28, ELF3, TNNC1, CTDP1, NFIL3, USP14, CHD3, INPP5D, C3AR1, CKMT2,
PIAS3, PLPP1, CCS, PARL, MYL2, NSD3, KRT15, ADCY9, CDK5RAP2, ARHGAP24, TFPT, TCEAL4, RNF31, DDB2, GTF2H4, LOXL1, PTPN7, FLOT1, DNASE1L1, CARTPT, PTHLH, MET, CP, IGFBP2, INPP5B,
NPC1, MYOM1, RPL29, EFHD1, LTA, CYP4F11, CAPN1, ALCAM, SEL1L3, CD226, STAT5A, KRT5, INPPL1, CST3, PLA2G2D, CACNG5, CEP131, CTAGE9, HPX, NIT1, C8B, ITGB7, SELENOP, AQP1, AZGP1,
FBXO42, FOXA1, TNNT1, PSMB7, PRCC, AIP, H6PD, NUDC, GPNMB, CLASRP, WNT2B, NUDT3, PDAP1, HEY2, DNAAF1, MMP19, HTATSF1

Decreased expression (225):
AASS, SSBP2, KLHL23, ARSF, FER, CNTLN, CILK1, GPC5, SLC25A17, INTS13, SLC28A2, TUBAL3, CWH43, CEP290, SYNJ2BP, PPARGC1A, KCTD5, TCFL5, PLIN4, BRD7P3, CCSER2, PAIP2B, ZNF197, HSD3B1, STX2,
KLK1, EXO1, H1-0, NUDT7, ATP8A1, NAALAD2, EFNB1, CHRNA5, DENND2A, IQGAP2, PSPH, SLC9A2, KLHL4, SRRD, SLC4A4, GNA12, KBTBD11, SI, PAX6, AQP2, HEATR3, CRYBG3, PPP2R2B, MPPED2, KDELR3,
NECAB2, CD1E, NHLRC2, ERGIC2, HOXB13, LCT, H2AC25, CPVL, GRM3, MLH3, RBL1, STAT1, AMD1, PGRMC2, PPP2R5C, SSTR1, ATP11B, DEGS1, PRKCA, ATP5F1E, EXOG, CHP2, UNG, PPY2P, PSMC3IP,
SLC25A37, GATA6, MAPKBP1, CENPI, PI4K2A, TXN2, TAS2R9, TAF4, CXCR2, PIAS1, KRT33A, DNTT, VIL1, INHA, KL, NBEA, MXRA8, PLA2G12A, BBS10, SLC5A1, CD3E, CYP46A1, HTR4, TUBBP5, ZNF234,
ZBED8, ALOX12B, TRAF3IP3, ACACB, SAMD4A, CERK, TMEM165, ARVCF, SHQ1, BMP8A, GLS, PARG, LETM1, ACADSB, NFE2L2, KIF20B, FCGR3B, CTRB2, CENPQ, UGT2A3, ABHD6, CCL25, EIF1AX, PCNX4, PDGFD,
XIC, NHERF4, PBLD, SLC15A1, USP32, BMAL1, UQCR10, CD160, LARS1, PPY, RIC8B, FKBP1A, FAM110D, CCR3, MTNAP1, ANGEL1, CROCCP3, HHLA2, H1-6, TNFAIP2, CASD1, POU2F3, PAWR, SEPTIN10, SCAPER,
C9orf40, TTI1, GIPC2, CNGA3, TNFRSF1A, DRD3, PMS1, DUSP7, UBP1, FASTKD1, GPRASP1, KLF3-AS1, FZD3, ZFX, PGAP1, DHX15, SLC38A6, SDHAF3, PKP2, GALK2, TRPC1, MTMR9, RANBP6, H2BC13, PSIP1,
LY6G6C, TXLNG, SYNCRIP, SCG5, ROGDI, MEPE, CDKL5, HAPLN1, HIF1A, HSPA12A, PCDHA9, BMPR1A, SNHG20, WWOX, SCN4A, DRG2, PTGDR2, FAM234B, GABRR2, BCAT1, FBXO3, CTSW, TIGAR, VPS13A, LPAR4,
EFR3A, POF1B, GREM1, FLVCR2, DHRS11, CREB1, SLC19A3, EP300, SNX24, ATXN7L3B, EPB41L4B, GPR32, GCG, MGAT4C, COQ2, TIMM22, DET1, HCRTR1, ZNF177, PAPOLA, ZCCHC4, CNTN1, PTPRD, ADGRB3, AFP

Set: BRD-K52989901
